Lipoic acid_HepG2/C3A
Homo sapiens, Harmonizome dataset Tahoe Therapeutics Tahoe 100M Perturbation Atlas

Lipoic acid perturbation in HepG2/C3A cell line (Tahoe Therapeutics)

Set type: drug perturbation
Association: gene-drug perturbation associations by differential expression of gene following drug perturbation
Measurement: gene expression by RNA-seq

Increased expression (100):
PLCB1 DSPP SVIL SERPINA1 HIVEP2 SPTBN1 ITGA2 TNS1 FN1 SAMD4A PLOD2 GBE1 RALGAPA2 LRRTM4 NDRG1 VEGFA FAT1 PHYHIPL LDHA NFE2L1 ARFGEF3 UACA EEF1A1 SYNE1 BNIP3L
CRLS1 EIF4B TGFBR2 BAG6 FRK PER2 RPL3 OPTN FAM13A BNIP3 NR3C1 TMF1 KYNU CHST15 TF ATP2B1 FHIP1A GSE1 ASPH APLP2 SPAG9 GPT2 P4HA1 ABCD3 MXI1
NGLY1 BIRC2 RAD51B EEF2 EGLN1 JAG1 LCOR ADAM17 BRD4 PPP1R15A NFATC2 KMT2C MTR SLK MXRA7 RSRC2 DSG2 ERN1 ETS2 USP47 ACSL5 NFKBIA CRY1 NPM1 KIF1B
BIRC3 ZFC3H1 MTSS1 CEP250 TCIM SYBU WWC2 RPS7 STC2 ELL2 TXNIP PAPOLA TNKS2 HUWE1 AHR GOLGB1 DCBLD1 PPM1A TPD52 ESYT2 ARRDC3 EFL1 TNFRSF10B MYH9 PRELID2

Decreased expression (100):
GPC3, APOA2, SLC38A2, APOB, TPT1, MT2A, EHBP1, TMSB10, C3, FBF1, TM4SF1, ITGAV, AHSG, VCL, RPS24, SERPINA3, GPC6, SERPINE1, NPAS2, TRIM26, RPL35A, STAT1, NKD1, PTCHD4, RPL11,
GMDS, RPS6, GNAS, RNF213, RPS19, TIMP1, RPLP1, AMBP, ACSL4, SDC4, RERE, GAPDH, RPL37A, RPS27A, GNB1, NPR2, TPM4, FRMD5, APOE, RPL23, EGR1, ACTN4, IER3, MAML2, CCL20,
FNDC3B, RPL31, RPL34, TRIO, ZBTB20, DLC1, A2M, PABPC1, PDLIM5, MYO1E, SCD, RPS21, RPS8, FTL, PTMA, RPS29, LYZ, STAU1, FARP1, ZNF644, COL27A1, HSPD1, TMEM123, RPL19, LRMDA,
GK, KRT18, ROBO1, SLC38A1, ACTG1, CP, DDX5, ISG15, RPL12, ARIH1, PERP, ITGB1, EIF2AK2, HMGA1, EML4, CAPZB, PEG3, ARL6IP1, MSI2, ZFHX3, DNAH17, CDH2, CDKAL1, RPS11, AHNAK
